# SEC23A

Organism: Homo sapiens
Source: Harmonizome dataset CM4AI KOLF21J CRISPRi Gene Perturbation Atlas
Set type: gene perturbation
Association: gene-gene perturbation associations by differential expression of gene A following perturbation of gene B
Measurement: gene expression by RNA-seq

Sec23 homolog A (S. cerevisiae). The protein encoded by this gene is a member of the SEC23 subfamily of the SEC23/SEC24 family. It is part of a protein complex and found in the ribosome-free transitional face of the endoplasmic reticulum (ER) and associated vesicles. This protein has similarity to yeast Sec23p component of COPII. COPII is the coat protein complex responsible for vesicle budding from the ER. The encoded protein is suggested to play a role in the ER-Golgi protein trafficking. [provided by RefSeq, Jul 2008] (NCBI Entrez Gene Database, 10484)

Increased expression (216):
TMEM119, FRG2C, IL18R1, SCNN1D, TPTE, MYH13, CBX2, CACNG2, HIGD1B, EPPIN, SERPINA5, NLRP3, OR2AT4, MSX2, MAEL, GABRD, OTP, PRDM12, PLVAP, MYBPC3, OR1I1, NDRG1, P2RY2, MS4A4A, WDR87,
CDH3, TMEM212, IRF5, SLC6A3, SLC2A4RG, MYBPHL, TNFRSF13B, CLEC12A, ISM2, CD14, ADA, BATF, TNFSF10, PECAM1, ADGB, TRAT1, PTGFR, WSB1, UMODL1, KCNE4, OLIG3, MUC5B, SKOR2, NANOS3, CAMP,
PRELP, SLC35G5, TNNT3, CASP4, CLEC19A, LRRC14B, GSTM5, CPB2, SPMIP1, MYH8, HTRA4, SRGN, LMNTD1, ABCC12, GPCPD1, SHROOM2, FOXC2, C10orf53, PNLIPRP1, OTOS, SPDYE8, FAM240A, TMA7B, SMIM31, H2BC3,
CABCOCO1, LBHD2, GMCL2, ERVW-1, LRTM3, TSPAN8, OR51M1, NHLRC1, LDHAL6B, MEOX1, SCN10A, TRAPPC3L, MBD1, OAS2, NKX2-6, OR2A2, GZMM, TBX5, LAMA2, GATA5, GATA4, MSGN1, CNTN6, LRRN4CL, GDF9,
VCX3B, S100B, OR2A1, ANKRD33, LRTM2, EXTL1, EFCAB3, AQP9, PRM2, NIPAL4, MAB21L2, MAB21L1, CCDC185, CNTF, TXNIP, CSF3R, ECM1, CMTM5, PLA2G4D, MORC1, VAX2, DAPL1, TFAP2A, MOGS, MUC13,
VWA3B, ZCCHC12, HIGD2B, SLC38A8, MOK, ROS1, SERPINB3, SERPINB8, SLC17A3, SLC17A4, DLGAP5, PWP2, INPP1, TWSG1, IGF2, TBX2, PTPN22, SPEF1, ALDH5A1, ITGB2, TPPP2, PLA2G12B, BCL2A1, NNMT, LBX2,
CHD4, NLRP9, ZAP70, IRX5, HMX3, RTP3, LYPLA1, HMX1, FAM9B, SGCA, CCDC89, METTL21C, ABRA, WNT8B, NAA11, GHRH, CYP2C19, NOX1, HEPACAM2, S100A7, DUOXA1, EN1, TMEM223, OR5V1, CEACAM21,
KCNK16, ANGPTL3, PADI1, ST18, DXO, GPD1L, SUN3, DCAF4L1, ALAD, ZNF10, LRRC4, TBX15, IDUA, RASD1, ZNF671, IQANK1, ZNRF1, GIN1, PRRT4, GAL3ST4, SUSD1, C1GALT1, ABCB8, TGFB1, GDPD2,
ERGIC1, PSKH1, ADAT2, EIF4G3, LIN28B, NEURL1B, WNT2B, STPG2, ANO1, LMAN1, ZNF646, XRN1, MDM2, A2M, SACK1B, GGH

Decreased expression (125):
IQCN ANKRD65 EMILIN1 H4C1 GJA4 LGSN SCART1 EFCC1 AADACL3 SPDL1 TLR7 TFPI CLDN2 SEMA3G CDCP2 DDX10 MRPL2 CBLN1 EP400 ARL6IP6 DPP9 SLC22A5 LPA FBXO9 CA7
SEC23A PTCD2 CYP26A1 CHD7 ATP1A4 NDST4 C1orf116 LDHC ZNF804A SLC10A4 CD34 PPIP5K1 LOXL4 RGN LIMS3 CCER2 GBP4 COL17A1 PNN VEGFD CLEC20A ZNF835 WWP1 CCDC92B LRAT
MEPE DRD2 LOC124904542 BATF2 MTMR11 RAB3IL1 TSPAN18 TRPA1 REP15 TM7SF2 DHDDS RPN1 CXCR5 PLEKHA3 RLN1 FBP1 GRID1 WRN NUB1 ATG16L1 ATAD2 BROX KIDINS220 PIP4P1 CYP3A7
CALCA RPS5 DLX4 LIAT1 CHRNA9 MID2 PRRG2 URGCP TNXB ZNF672 CNNM1 SHBG FBLN7 BCOR RUBCNL HMX2 FOXL2 CHMP2B MESP1 SPDYE3 ASS1 BTAF1 DEPTOR ZNF394 TMEM33
DDX41 SS18L2 EVL ANXA6 C3orf38 AURKB ADGRF3 KCTD20 SORCS3 SLC17A7 SLC35E4 ERAP1 UBAP2L C2CD5 KIFC3 TPCN1 ABHD3 IL3RA SH3PXD2B SCAND1 DGCR2 TMOD1 NCAPH SEL1L3 PANK4
